Screen: Cell-essential genes in LCLC-103H
Species: Homo sapiens
Database: BioGRID ORCS
Description: To identify gene hits at an FDR < 0.05, ORCS estimated FDRs for the CERES Avana dataset using customized gold-standard positive and negative sets of genes. The custom positive set included genes essential in at least 90% of cell lines in both the CERES Avana dataset (PMID:29083409) and the 10 lines included in Bertomeu et al. (PMID:29038160). The custom negative set included genes essential in zero cell lines from one of the two datasets and in <=10% of the other dataset.
Cells: LCLC-103H (Lung Cancer Cell Line)
Setup: Timecourse, 21 Days
Phenotype: cell proliferation
Library: Avana (CRISPRn, knockout, Cas9)
Format: Pool, negative selection
Genes scored: 17670
Analysis: CERES
Hit criterion: Score.2 (FDR) < 0.05
Study: Meyers RM (2017), PMID 29083409

Hits (2003):
RAN, PSMB3, PSMA6, BUB3, RPL4, SNRPD1, SNRPF, RPL23, EIF2S1, RPS20, PSMD14, WEE1, EEF2, AIRIM, YARS1, SARS1, PSMD7, PSMA3, SS18L2, LUC7L3, CCT3, RRM2, PAFAH1B1, KIF11, PSMA1,
PSMB6, KPNB1, CHAF1B, NIP7, NCBP2, SBDS, POLR1C, NCAPG, POLR3A, CDCA8, CDC16, MAK16, DYNLRB1, DONSON, UTP15, SNRNP200, NEDD1, TBC1D3C, TOP2A, RRM1, RACK1, MMS22L, PHF5A, POLR2L, POLR2I,
DDB1, ATP6V0C, PCNA, RPL9, MED11, VCP, WDR43, RPL12, CCT4, NUP43, SRSF2, PSMG4, FAU, PPWD1, SFPQ, MASTL, SMU1, CPSF4, POLD3, NUP133, CLTC, SNRPB, PSMA2, MCM5, XPO1,
UTP4, CDC23, PSMB4, DDX56, GGPS1, KARS1, RPS9, COPB1, RPL37, CDK1, ANKLE2, PRPF8, GINS2, ESPL1, PRELID1, FARSB, SNRPE, POLR3H, CKAP5, SF1, RPL8, ATP6V1B2, TCP1, WDR18, DDX49,
PSMA5, BRF2, PSMB5, GUK1, SAE1, NUDT21, RPS11, TRMT112, POLR2E, EIF3A, WDR82, CDC20, YRDC, RNGTT, RUVBL1, INTS11, HSPA9, EIF3D, PRPF19, DTYMK, NUP85, CDC45, DTL, ETF1, NOP58,
VPS25, RPS28, NIFK, RFC2, INTS9, ATP6V1F, PWP2, GINS1, LSM2, KIF18A, RUVBL2, TRNT1, CDC27, DBR1, PPP2R1A, SPC24, DNAJC17, RPL18, NEDD8, TXNL4A, CWC22, FBL, TARS1, CENPW, RPS15A,
AURKA, SEC13, RSL24D1, RABGGTB, DDX55, BUD31, POLR2J, PFDN2, RPLP2, LONP1, PSMD4, SOD1, TBCB, NSF, LYRM4, SNRPA1, CDC123, POLR1A, ATP6V1A, DPAGT1, RPS13, DHX37, AURKB, CSTF1, RBM22,
RPL11, CHEK1, SF3B5, EIF3CL, RPP21, RPS3, RPL19, RPL27, RBM25, RBM8A, SF3A1, UBL5, ISCU, TPX2, UBR4, CDK7, EIF3G, NELFB, TUBB, SRSF3, RPL24, RPS6, POLR3B, EXOSC8, PLK1,
MTBP, RPL3, MYC, SRSF11, ARMC7, PDCD2, DYNC1I2, FEN1, COPS5, NACA, TIMM10, BUB1B, XAB2, RPA1, RPL7, MED30, PRMT1, SNRPG, LSM8, TBC1D3H, TUBGCP2, ALG11, RPL32, PELP1, DDX10,
NOP2, MTOR, POLR2B, DYNC1H1, ANAPC11, NOL10, PAK1IP1, RPS29, ACTL6A, CENPN, MTREX, LTO1, POLE, TRAPPC3, PSMB2, PSMD13, ANAPC4, COPB2, POP5, COPS3, RPLP0, ECT2, RPL10A, LSM7, RPL31,
ZMAT2, NUF2, UBE2M, NARS1, PPA1, SACM1L, SF3B4, RAE1, SSU72, NUP205, RBM14, SNW1, SMC2, ATP2A2, SCAP, CIAO3, RSL1D1, DUT, HNRNPH1, AARS1, RPL14, ATP6V0B, COPS6, TXN, RNPC3,
CSE1L, RPS19, SF3A2, SDE2, PSMA4, MED8, NAA50, WDR12, NVL, FCF1, DHX15, RCC1, DHPS, TUBG1, SYS1, BIRC5, PSMA7, PSMD6, WDR75, PUF60, RACGAP1, RPS24, IPO11, CLNS1A, NCBP1,
EMC3, EIF3E, U2AF1, SRSF7, YJU2, SRP54, OSGEP, RPP14, HNRNPC, CRNKL1, HNRNPK, POLR2D, PRMT5, UBTF, POLR2A, RRP12, RPL5, DDX54, METTL16, RPL38, LRR1, SEC61A1, MIS18BP1, RPS16, EIF4A1,
CHMP2A, RPL18A, RPS17, NUP88, NUP93, CTCF, TONSL, SMC4, CDIPT, SUPT6H, MRTO4, PRPF31, POLE2, MDN1, CHD4, POLR3K, CNOT3, CENPK, GPN2, ATP6V1G1, ZPR1, TSR1, COPA, ARL2, NOC3L,
EIF3B, SRP14, TAMM41, GEMIN5, DHX8, DHDDS, CHERP, RPL7A, MIS18A, PRC1, PGD, CARS1, HAUS1, MVK, HEATR1, THAP1, NCAPD3, PRPF38A, NAT10, TRAPPC1, PSMC3, SF3A3, RPA2, SAP18, H3C15,
RFC3, RBBP5, NOP56, SNRNP25, TAF1C, HAUS3, NAA15, VARS1, PDRG1, PDCD11, PSMD3, RPS18, ALDOA, TRIAP1, UBA2, DDX5, CDC7, USP36, COPG1, IMP4, CHMP6, NFS1, ACTR2, RPS14, XRN2,
BUD23, CHAF1A, GRWD1, GPN1, CDC42, EIF3I, WDR5, SNRPD2, UTP20, RPS27A, EIF4A3, FBXO5, XRCC6, SON, RPL36, AFG2B, NHLRC2, ARIH1, SEM1, SNRPC, NOL9, CSNK2B, MPHOSPH10, GTPBP4, DNM2,
CIAO1, BORA, CDK9, TUBGCP3, ELP5, SNAPC1, SNAPC5, SRSF1, CLP1, TBL3, HARS1, SEH1L, UBE2N, CDC5L, PSMC5, WDR74, NDC80, SNU13, RPS25, IPO9, IMP3, INTS3, TUT1, CUL1, TPI1,
RTCB, WDR55, PCBP2, EIF2B3, TFRC, SGO1, SNRNP70, DMAP1, RPL15, NAPA, TOMM22, SF3B1, TTC27, GEMIN6, SF3B3, NUP160, IARS2, FNTB, SPC25, HAUS5, TINF2, RPL17, RPAIN, NPLOC4, NAE1,
POLR1B, GNL2, SRBD1, RRS1, RPS3A, ESF1, PMPCB, SNRNP35, RPS5, ERH, EPRS1, IPO13, KRR1, MCM2, POLR2H, WDR3, DDX42, ITGAV, GAPDH, SLU7, RPL27A, BRIX1, KIF23, MARS1, CCT2,
POLR2C, ECD, LARS1, RPP40, RPS8, TAF6, RPL35, HDAC3, HNRNPU, DSN1, ELP3, NMD3, U2AF2, THOC7, WBP11, NOP14, CAPZB, PSMG3, SASS6, BCL2L1, WDHD1, DARS1, CENATAC, FDPS, CHMP3,
NRF1, AHCTF1, BYSL, DAD1, DDX47, SMARCB1, PPP4C, SUPT5H, ALG2, CNIH4, LAMTOR3, POLR2G, GTF2A2, NUP62, PABPN1, YARS2, POLR3F, CPSF1, RPF2, PRIM1, GTF2B, KCMF1, RAD21, PFDN1, ZBTB11,
ELP6, SCD, HYOU1, FERMT2, TARDBP, METTL14, RPS12, ORC6, UBE2D3, EIF5, SLC39A7, ARCN1, CRCP, CCT6A, FOSL1, SPOUT1, PRELID3B, UPF2, PPP2CA, SOD2, RABGGTA, TBCA, MCM7, RPL6, PRPF38B,
OTOP1, ALG14, CDK11A, PSMC6, RBM17, PPAN, EIF2B2, NUP98, PGS1, SCFD1, CENPA, SNF8, EXOSC4, GMPPB, RAC1, NUP107, CCNA2, LETM1, RPS23, TIMELESS, PAM16, ZNF207, SNAPC3, PHB1, EXOSC10,
MMS19, EBNA1BP2, ILF3, SNAPC2, SNRNP27, GRB2, TRAIP, RMP64, DHX33, PRPF6, MYBBP1A, RFC5, BRD4, PRPF40A, PSMD12, NUP214, PHB2, WDR77, ZCRB1, BMS1, CDC37, CINP, DDX41, UFD1, PMPCA,
ABCE1, GARS1, KRI1, ZNF830, PSMB1, CPSF3, NDC1, HNRNPL, ACTB, LSG1, MARS2, TMA16, WARS1, MED4, FOXD4, GET3, MRPL21, ZNHIT3, RPL26, PPP1R12A, PCID2, QARS1, USP5, NUTF2, SSRP1,
DNM1L, TPR, EMC1, HAUS4, SMG1, WWTR1, ATP6V1E1, TOMM40, DDX24, COPS8, EIF1AD, TRRAP, NOP10, NOB1, RANGAP1, BANF1, NSA2, RPL23A, TNPO3, CDH2, NOP16, EFTUD2, IARS1, VPS41, HSPA5,
TOP3A, RPLP1, RPL28, HSPE1, RPA3, YKT6, WNK1, URB1, COPE, NFYC, SRP68, RBM28, HSD17B12, CUL2, SMC3, PMF1, COPS4, SHQ1, ERCC2, COPZ1, SENP6, ANAPC1, TMED2, GINS4, SYMPK,
URI1, GNL3, INTS6, PKMYT1, POLR1F, LSM6, MAD2L1, CPSF2, UTP3, MED6, INTS7, LSM3, EEF1A1, NRBP1, ROMO1, NLE1, PPP1R2, PSMG2, INCENP, RPL37A, CFAP298, DCTN5, RPL13, RPAP2, COG3,
AGAP6, SF3B6, HNRNPM, SUPT16H, USP7, CHMP4B, CHTF8, EIF2B4, SRRM1, PSMB7, MCM4, HINFP, NCAPD2, RPL34, ZNHIT2, MAD2L2, EIF4E, YPEL5, MBTPS1, VRK1, U2SURP, DDX23, AKIRIN2, TTK, EFL1,
CDT1, SYF2, SAP30BP, UQCRH, ELOB, EXOSC6, PES1, NUS1, POLR2K, PIK3C3, CCNB1, PYROXD1, USPL1, NFYB, CIAO2B, ISY1, DPH3, JAZF1, VPS28, CTPS1, FITM2, TANGO6, EIF3M, ZMAT5, MED26,
RRP15, NSMCE1, RBM39, CMTR1, PSMD2, EWSR1, CDCA5, TTI1, DCTN6, CEBPZ, RPSA, CMPK1, RNMT, ZC3H18, GET1, HSPD1, ATP5F1E, OIP5, TUBA1C, TTI2, DNAAF10, WDR7, POLD1, ATP1A1, CACTIN,
SRFBP1, PSMD11, GTF2E1, PTPN23, INTS4, DDX51, NOL6, IPO7, RPS15, DDX21, PSMD1, PKM, EIF3H, ATP5F1D, EXOSC2, PFN1, KRABD5, MRPL10, DDX18, ANAPC2, PDAP1, CCT8, PSMC2, SBNO1, MCM3,
GNB1L, TACC3, TCOF1, RPN1, METTL3, MAT2A, NAA35, MFAP1, SF3B2, GRPEL1, RRP1, DNAJC11, EIF6, INTS5, CFLAR, UBA52, ILF2, TERF2, PFDN6, SRP72, INTS1, H2BC11, NELFA, DCLRE1B, TRAPPC11,
MVD, PABPC1, SUPV3L1, RPTOR, FDXR, GPN3, ALG1, VIRMA, UBA3, HAUS6, TSG101, RBX1, NAPG, GTF3A, CCNH, EIF2B5, BOP1, PMVK, SNRNP40, VPS33A, MRPL33, MTPAP, SLC7A6OS, PPRC1, MED17,
PTCD3, NAA25, PSMG1, ADAT2, THOC3, TFIP11, TMED7, IK, ST20-MTHFS, KIF14, TSPYL5, CCNK, CPSF6, URB2, RAD9A, PPP1R10, PCBP1, AP2M1, EMC7, THG1L, POLR1H, NOP53, UTP18, NOC4L, TUBGCP5,
LCE1C, TUBA1B, YBX1, RAD51, MED22, NCOA4, RAB10, PPP1R8, RPP30, SMG6, FMC1-LUC7L2, CNOT9, AQR, DDX11, NUCLEOLIN, RFT1, EIF3F, NCAPG2, KTI12, AK6, RABIF, GGTLC2, UTP23, EIF5A, EXOSC5,
PWP1, VMP1, H3C13, ACTR1A, FIP1L1, UPF1, HJURP, NOL12, JUN, VHL, DR1, CHCHD4, RBMXL1, CDC73, ATR, POP7, TTF2, PPP1R7, PSMC1, CCAR1, GTF2H4, NDUFAB1, RIOK1, CEP43, VPS18,
MOCS3, PGAM1, RRN3, DDX59, XPO5, YEATS4, COG2, EIF2B1, CDC6, TRAPPC4, AFG2A, SLC35B1, CTDP1, GTF3C6, EEF1G, SKP1, LAMTOR2, UBE2L3, GMNN, PRPF3, ATP5F1C, MRPS21, CRK, CLSPN, NUP35,
UBE2H, SART3, IFITM3, HSPE1-MOB4, NRDE2, TELO2, TSEN54, UNC50, RRP7A, PPIL4, MNAT1, PLK4, MRPL4, COX7C, ZWINT, DDOST, UBC, DHX9, ABCF1, RBM48, ACACA, ZFP36L1, ZNF492, COG6, MRPS12,
FASN, POLR1E, LRRC37A3, TBCD, VMA22, RAD51D, TBCC, ATL2, RBBP4, TOMM20, KLC2, YEATS2, PTK2, ACIN1, STX5, DNAJC8, ZC3H8, MRPL57, RGPD6, HSCB, VPS13D, 729574, GSPT1, KIN, SLC25A3,
CHORDC1, XRCC5, MCM6, MAGOH, TUBGCP4, UQCRFS1, NHP2, TAF7, POLR3D, METAP1, NDOR1, NCAPH2, SRSF6, PPIL2, TRAPPC8, RUMY2, AHCY, TSEN2, CTU2, POLR3C, SKA3, PI4KA, PNPT1, OR4F4, ORC1,
CENPC, MRPL53, PREB, THOC5, RNF4, TMEM258, PRKRA, SNAP23, TARS2, C19orf53, GFM1, NCAPH, RPN2, RMI1, HMGN2, TOE1, PPP6C, TPT1, SRSF10, BCAR1, TICRR, TEAD3, NDUFS5, FNTA, AFG3L2,
SPTLC1, GTF2E2, AQP7, POLA2, RNF8, ANKRD49, RPAP1, STRAP, TIMM9, ZNF559, NAA20, NXF1, LTV1, ESS2, HYPK, EXOSC7, GINS3, CTNNBL1, POLR3E, ARID2, DOHH, RBBP8, SURF6, ADSL, NELFCD,
HAUS8, ZNF511, PTPA, MRPL45, EP400, NPAT, PPP2R3C, HMGCR, ALYREF, LSM4, DIS3, LSM5, ACTR10, BANP, SPCS3, WTAP, GPS1, RTF2, POLD2, SMN2, RPS2, MCMBP, RAB6A, ISG20L2, FARSA,
CENPT, ELP2, WDR1, UBR5, SDHC, RANBP2, ELL, EAF1, GJA3, ICE2, TAF5, MLST8, PAXBP1, PRPF4, INTS8, CMIP, AP2S1, PNO1, MIS12, ACTR6, RBM19, PLRG1, ZBTB35, ELAC2, NCKAP1,
TTC1, PHAX, UROD, TLN1, SNIP1, RMND5A, TAF1B, COPS2, SP1, TPRKB, H2BC13, HIRA, STX18, MRPS23, TRAPPC5, POTEG, PNN, TIMM29, FAM25G, ATF4, SEC61G, NUP54, SUGP1, TRA2B, DDX52,
USP8, PAF1, PTPMT1, TTC4, DCTN2, DDX27, RIOK2, TUBE1, SIVA1, PSD4, ORC5, ZNF574, SMNDC1, ELP1, ACLY, NUDC, ANAPC10, PDCD5, PCF11, MRPS5, IDH3A, SNRPD3, NOL8, SPRING1, HAMP,
VMA12, LARS2, CAND1, GEMIN4, UBE2G2, ARPC4, NKAPD1, MRPL38, MRPS6, YJU2B, CEP131, UBE2I, KAT5, TBC1D3B, ZSCAN20, TBCE, HMGCS1, FBXO42, MRPL27, URM1, SKIC8, FAM86B1, COA7, NUBP1, NSL1,
RARS2, CEP192, EIF4B, EIF2S2, UBE4B, ARGLU1, TOP1, CSTF3, NSMCE3, MRPL15, SUGT1, GFER, GTSE1, TOPBP1, MYH9, WDR26, MRPL35, UFM1, ATP6V1C1, PFDN4, PSMC4, BRCA1, SSB, CYCS, WDR73,
MEPCE, TAF8, OR4N2, METAP2, HLA-C, MED18, MED28, SMC5, OR7A10, SDC1, CHTOP, ZNF335, SPTSSA, BCLAF1, MRPL12, PELO, GOSR2, TFAM, NGDN, CBX1, SNAPC4, CDAN1, UBE2S, SUMO2, NUP155,
SRP19, TERF1, RPF1, TAF10, PHF12, RHOQ, FZR1, STIL, SGF29, MRPL43, UTP25, DCTN3, NUP58, THOC1, KRTAP4-2, NOP9, DENR, ZNF676, GTF2H2C, TP53RK, RNPS1, EIF4G1, MRPL39, CAP1, NUP153,
FARS2, ANAPC13, ZNG1B, RPE, CIAPIN1, PTPN11, EXOC5, RPS21, KAT8, H2AC4, MRPS7, RBAK-RBAKDN, RARS1, MRPL16, UBA5, ARPC3, TMED10, POLG2, OSTC, EIF1, POLR2F, SRP9, RHOA, SLC35B2, SMC6,
CFAP20, GCN1, MICOS10, CCND1, LSM11, TEX10, SAMM50, AGAP5, AHCYL1, PRDM10, ARFRP1, PPARGC1B, MSTO1, GALP, INTS2, TIMM44, MRE11, ING3, TSEN34, BAP1, NOL11, MRPL34, TIMM22, RPS7, DCPS,
TXNRD1, TSC22D2, IGSF3, ZFP69B, VPS4A, INTS14, TAF2, RAD17, ZNF442, H2BC4, GPR61, DAP3, NOTCH2NLA, SRPRA, WDR33, HSPA14, CHCHD1, SPDL1, DNAJC9, INS, CRIPTO, GTF2H1, FTSJ3, KIFC1, NUCB1,
ACTR8, NOLC1, SFSWAP, OR1J1, TUBB8, TADA2A, MRPS24, MCM3AP, CWF19L2, ATP5MF, PPM1E, MED21, CENPE, RBM15, SETD1A, PDS5A, NOC2L, PTDSS1, PPIE, GEMIN7, MZT1, MRPL18, PIK3R4, RAD51C, MRPS11,
XRCC3, CDK2, VPS29, DRG1, SMG5, POLRMT, DICER1, TRMT5, DIMT1, MED7, INTS15, BUB1, QRSL1, ETFB, CCDC174, CNOT1, ZNF254, KANSL3, CTR9, ZCCHC9, PTAR1, RPL7L1, PXN, DNAJA3, TADA3,
OR2T3, FAM32A, BDP1, BARD1, BTF3L4, EIF3L, RHEB, GTF3C2, ANKRD17, EEF2KMT, NBEAL1, TIMM13, TMCO6, ZNF763, LENG8, GOLGA6A, DDX20, RPL35A, WSCD2, CDC40, TICAM2, GTF2A1, PI4KB, DDX1, BRF1,
FAM133B, EPOP, IPO5, CYC1, ZNF468, NUBP2, MRPS14, GLMN, SARNP, TXNL4B, UPF3A, YTHDF2, TSFM, CHMP7, C9orf78, H2BC14, UQCRQ, SYT1, SDHD, POP1, ANAPC5, PSMD8, DDN, MYO1H, GAK,
MRPS27, RPL17-C18orf32, EARS2, OR1D2, VARS2, NBPF3, DCTN4, WDR25, DDX19A, CCDC86, VAC14, HNRNPR, EIF5B, DOLK, RNF168, ANAPC15, PCYT1A, MRPL49, WDR83OS, NPIPA1, KANSL2, TMSB10, SREBF2, KCNC3, ADRM1,
SMG7, WDR48, TGS1, TUBGCP6, DDX39B, YY1, AAK1, CSDE1, PSME1, POU5F1B, RTRAF, ZNG1C, RELA, ZNF816-ZNF321P, MRPL55, ORC4, CRKL, PRORP, OPA1, ZNHIT6, ELAVL1, PPIL1, MEAF6, USF2, MED9,
CRLS1, HSP90B1, SDAD1, HSF1, TRMT61A, ICMT, RPP25L, GOLGA8K, FRG2, SYT15, ORC3, UTP6, CLCC1, RCC1L, EED, DNTTIP2, CENPH, RIC1, RNF123, ZRANB2, H2AC13, DHX36, MAPK14, NOM1, GSTT2B,
VPS51, H2AZ1, EIF3J, SEC61B, GTF3C5, RPL30, CENPX, LIN9, SETD2, XRN1, NBAS, H2AC20, TSLIG1, GGT1, CFL1, TMED8, IFT70A, HARS2, MST1, RPL36AL, DPH2, ACTG1, MRPS9, KPNA6, SIN3A,
ZNF317, SULT1E1, RRAGA, GPR17, PEF1, TRMT6, LIMS1, MIPEP, MAEA, TWNK, TRIM37, MRGBP, PPIH, SLC25A28, MFN2, PPAN-P2RY11, SRF, EPN3, FNBP4, TIPRL, SLC4A7, RPS27, SDHB, USE1, SUPT4H1,
DPY30, TAF1A, NASP, MRPL20, LINC03124, THAP11, KIF2C, MRPS22, CCDC9, PRPF39, SRCAP, ACTR3, ANLN, NPB, RPAP3, ANKRD20A2P, ATP5F1B, COASY, ANKRD36, VKORC1L1, H2AC12, H2BC6, MRPS18B, FBXW11, ILK,
TPP2, RPUSD4, FAF2, H2AC6, SDHAF1, MAPRE1, SARS2, SEPTIN2, WARS2, TMEM82, USP39, LIN54, FXN, AASDHPPT, EMC2, TIMCC, EXT1, GBF1, KLF16, STK11, SNUPN, PARS2, ASPM, HAX1, GEMIN2,
SEC63, CYB5B, KANSL1, IYD, TAF12, TFDP1, LRPPRC, MED1, OR1J4, PDPK1, PBRM1, KDM8, USP10, CBLL1, PPP1R11, COX17, EDAR, MRPL14, SP2, FANCM, PCM1, LSM10, POT1, LARP4, CCT5,
SETDB1, DNLZ, ARHGEF7, NUMA1, NBPF11, OR7D4, LURAP1, DHX16, OR7A17, DLG1, HCRTR1, AMD1, UBE2K, DPH1, NUFIP1, PSTK, BUD13, PABIR1, COXFA4, CCDC144NL, COX5A, ARPC2, ZNF687, ASF1A, ZEB1,
MEN1, ENO1, RPL41, STON1-GTF2A1L, TECR, NDUFAF3, PPIA, UBE2J2, STRIP1, ARF1, KATNB1, GTF2H2, GTF3C1, PDCD6, OR6F1, PDCD7, SRPRB, CYB5R4, UBXN4, DDX6, NEK1, GTF3C4, NISCH, NPM1, LCN8,
AAAS, MRPS34, UTP11, ELOA3BP, ELOF1, TIMM23, PLGLB2, SPCS2, POGZ, C1QTNF4, STARD7, SLBP, STAT5A, ERCC3, WBP1L, SEC16A, TAF1D, MED20, RPP38, HSD3B1, KIFC2, PIP5K1A, STRN, GTF2H3, PRKRIP1,
KRTAP5-7, COG1, ZNF273, DYNLL1, CYFIP1, MRPL54, NDUFA11, BIRC6, AGO1, WDR36, DCTN1, MED29, REV3L, SLC25A26, KCNA10, SMG8, DLGAP5, CXCL14, TMEM184A, TRIM49C, MRPS16, PPY, SNRPA, SLC7A1, ATRIP,
ZZZ3, PSMD9, RFC4, KMT2A, PPP1CB, RAD52, EXOC8, EXOC1, HGS, LAMTOR4, YAE1, PDCL, CSNK1A1, ZNF253, SERBP1, GMPS, ZNG1E, C1D, NMT1, GPRIN2, FADD, MAP2K7, SRRT, GSDMA, RAB7A,
UBE2O, XRCC2, CENPL, ARHGAP11B, C3orf38, UQCRB, PSG8, TRPV3, NSUN4, UBA6, MRPS31, COQ4, LCN6, OR2T29, ARF4, ZC3H13, CWF19L1, BTBD9, EIF4G2, NSMCE2, CCDC59, HECTD1, HOXD13, ADAT3, CHMP5,
OR1E2, ATP6V1H, SKP2, CCNL1, TUBA1A, TMEM53, SPDYE1, RIF1, DGCR8, AFDN, ARGFX, ZMYND8, BCAS2, EMC6, E2F6, ZC3H11A, POP4, SART1, NFE2L2, PDE4DIP, GPATCH8, ARHGAP11A, DDX19B, CHTF18, CTBP2,
DNMT1, MRPL32, AKIRIN1, ATP5ME, FLOT1, NDUFS1, CDK6, PTBP1, EXOSC3, THAP12, AKR7A3, ZFP90, KRT10, DNAJC21, NSMCE4A, H2AX, CNN2, RBBP6, HAO2, BPTF, MRPL1, SAP130, WDR70, GPHRA, TEPSIN,
LENG1, DPY19L2, MYADM, CASZ1, ZNF155, PRAMEF6, DDX46, TLK2, HNRNPA0, TFB2M, RPS19BP1, SPDYE2, OR7G3, VPS16, FAM229A, BRK1, RPL13A, ESPN, PEX1, EPS8L3, NDUFB3, MRPL13, CFDP1, ZNF593, PRAMEF5,
NRDC, GTF2F2, RTTN, DBF4, ZBTB17, NDUFS2, GNB1, DHFR, WAC, MRPS25, EXOC4, HEMK2, GTF3C3, PRAMEF17, RSAD1, ITGB5, TEDC1, PNRC2, KCTD10, CDK12, CYTH3, PRAC1, EEF1B2, C19orf25, IHO1,
PNKP, ACTR1B, POLR1G, CCDC144A, SH3BP1, NDUFB7, COX15, SMCHD1, DLG5, RBM42, SOCS3, OVGP1, MTA2, WDTC1, UBQLN4, ZNF284, LIN52, VPS54, MRPL9, NDUFB9, METTL17, RINT1, SEPSECS, XYLT2, IFNLR1,
RTF1, ALX3, FKBP3, IFITM2, POLQ, VAPA, ARRB1, CCT7, ITGB7, ACO2, OR8D1, C8orf33, CC2D1B, RAB18, SDHAF2, PKN2, MYBL2, HYI, PPIAL4D, BNIP1, TEX101, CHGA, KLF7, PRP4K, CWC27,
CCNC, COX5B, MEIOC, OR4F21, PPA2, RER1, ADAM11, DENND2C, TXNDC17, NPEPPS, RTEL1, FAAP20, RFX5, OLFML3, CHLSN, ATP5PB, C1orf74, TNS3, HMGB1, AARSD1, HNRNPA2B1, GET4, PISD, VPS35, RICTOR,
MED19, EXOC7, WBP1
